# CPC007 HA1E 24H-BRD-K97274161-10.0

Organism: Homo sapiens
Source: Enrichr library LINCS L1000 Chem Pert
Set type: genes differentially expressed after treatment with a drug or compound
Resource: https://clue.io/

Up-regulated or higher (68):
- DCAF11 (DDB1 and CUL4 associated factor 11)
- CHUK (component of inhibitor of nuclear factor kappa B kinase complex)
- HMOX2 (heme oxygenase 2)
- HBB (hemoglobin subunit beta)
- MISP (mitotic spindle positioning)
- CD3G (CD3 gamma subunit of T-cell receptor complex)
- NAXD (NAD(P)HX dehydratase)
- CHRDL1 (chordin like 1)
- EP400 (E1A binding protein p400)
- CRISP3 (cysteine rich secretory protein 3)
- ALDH3A2 (aldehyde dehydrogenase 3 family member A2)
- CA12 (carbonic anhydrase 12)
- METTL4 (methyltransferase 4, N6-adenosine)
- DNAJC9 (DnaJ heat shock protein family (Hsp40) member C9)
- ALB (albumin)
- CFAP45 (cilia and flagella associated protein 45)
- DLGAP1 (DLG associated protein 1)
- ATP6V0C (ATPase H+ transporting V0 subunit c)
- BATF (basic leucine zipper ATF-like transcription factor)
- ARHGAP28 (Rho GTPase activating protein 28)
- EIF5A (eukaryotic translation initiation factor 5A)
- DTX2 (deltex E3 ubiquitin ligase 2)
- GHR (growth hormone receptor)
- APOA1 (apolipoprotein A1)
- ALDH1L1 (aldehyde dehydrogenase 1 family member L1)
- RPL39L (ribosomal protein L39 like)
- BBIP1 (BBSome interacting protein 1)
- KRT31 (keratin 31)
- IFNW1 (interferon omega 1)
- NOTCH1 (notch receptor 1)
- FAIM (Fas apoptotic inhibitory molecule)
- MSH6 (mutS homolog 6)
- CRK (CRK proto-oncogene, adaptor protein)
- CRBN (cereblon)
- RPAP1 (RNA polymerase II associated protein 1)
- DSG2 (desmoglein 2)
- KCNK5 (potassium two pore domain channel subfamily K member 5)
- NSG2 (neuronal vesicle trafficking associated 2)
- CRISP1 (cysteine rich secretory protein 1)
- IGHM (immunoglobulin heavy constant mu)
- CR2 (complement C3d receptor 2)
- XK (X-linked Kx blood group antigen, Kell and VPS13A binding protein)
- GADD45B (growth arrest and DNA damage inducible beta)
- LOC100170939
- ANK1 (ankyrin 1)
- GMNN (geminin DNA replication inhibitor)
- AKAP1 (A-kinase anchoring protein 1)
- AOC2 (amine oxidase copper containing 2)
- CBFA2T2 (CBFA2/RUNX1 partner transcriptional co-repressor 2)
- GPR12 (G protein-coupled receptor 12)
- CACYBP (calcyclin binding protein)
- HTR3A (5-hydroxytryptamine receptor 3A)
- CMAS (cytidine monophosphate N-acetylneuraminic acid synthetase)
- CYP2E1 (cytochrome P450 family 2 subfamily E member 1)
- BRCA2 (BRCA2 DNA repair associated)
- KCND3 (potassium voltage-gated channel subfamily D member 3)
- ABL1 (ABL proto-oncogene 1, non-receptor tyrosine kinase)
- ATN1 (atrophin 1)
- CASQ2 (calsequestrin 2)
- IGFBP1 (insulin like growth factor binding protein 1)
- DLGAP4 (DLG associated protein 4)
- CUL9 (cullin 9)
- ZNF821 (zinc finger protein 821)
- CLCNKB (chloride voltage-gated channel Kb)
- TAF7L (TATA-box binding protein associated factor 7 like)
- CLPX (caseinolytic mitochondrial matrix peptidase chaperone subunit X)
- ASGR2 (asialoglycoprotein receptor 2)
- CDK2 (cyclin dependent kinase 2)

Down-regulated or lower (42):
PGRMC1, ACTL7B, ABHD2, BCR, CPN2, ASIC2, ARHGAP33, OTOF, TBC1D1, ALDH7A1, CMPK1, CCL5, PPIL2, RB1, ARHGAP35, GAPDH, PPP2R5D, HAVCR1, CD8B, EN1, CDC42, APAF1, CELSR3, BLOC1S1, ETHE1,
CYP51A1, HESX1, KRT5, CEP85, FAM234B, CHPF2, EHMT1, SEC61A2, FMO2, HADHA, CLDN7, SNTB2, COL19A1, EPB41L2, ATF7IP, LSM14A, URI1
